# Lassa Fever Virus_24hr_24069471_GSE41300

Organism: Homo sapiens
Source: Harmonizome dataset GEO Signatures of Differentially Expressed Genes for Viral Infections
Set type: virus perturbation
Association: gene-virus associations by differential expression of gene following viral infection
Measurement: gene expression by microarray

Increased expression (300):
FANCC, LOC100505622, RB1-DT, UNC5B, MYCN, ATP13A4, B3GAT1-DT, ZNF34, COL11A2, ZBTB32, LOC728353, SCNN1A, TECTA, RAB43, NUP210P1, LOC729506, CHRNE, CYP4B1, KCNK17, GABRA4, DACT1, HIF3A, KCNH3, CFAP184, LOC100240734,
ADGRG6, LINC00663, WNK2, NOX5, SBSPON, HHIPL2, LOC100507513, NACA4P, IGFBP4, STPG1, CRTC1, ZNF100, IFNA17, MYO5C, PLAC8L1, HOTTIP, RNF32, WFDC2, NCR2, OSBP2, LIN54, FLJ46026, ST7-AS1, PROZ, CACNA1G-AS1,
OPRM1, NTN1, UTS2R, SHH, ZNF197, LEFTY2, PKD1L3, TDRD9, HRH3, PEX11A, SEMA4G, PLEKHG6, FKBP6, RPL23AP22, CRIP2, NAIF1, LOC100505711, HSPB6, MIR3936HG, CELF2-AS1, OR51A1P, MEG9, CHST4, LRRC15, LRRC49,
PLA2G4D, RASL11A, RRP1, LOC100507336, GARIN1B, GFPT2, RPA4, GRASLND, OR51B2, CPNE9, THUMPD2, IRS4, GPR137, LINC00315, ZNF358, SCAMP5, OR7E104P, SALL2, PHF7, CFAP157, FAM181B, USH1G, BAALC, TMEM151B, PTCHD1,
ITGA8, CA1, OVOL2, JAG2, LINC00582, PARVA, ROBO4, SMOC2, TEX11, MAP3K9, LOC142937, RUNDC1, GREM2, ODF1, STK33, CLEC4M, SPINK6, LOC221122, ZNF17, ADORA1, GABRQ, LOC100130357, SLC6A16, OR2H4P, DSCAM-AS1,
LOC147791, LINC00572, GNAO1, LINC00661, FMN1, DHRS7, IDI2-AS1, H4C9, SOX7, TMEM266, CDKL3, S100A14, LOC100287210, TMEM221, MIR4453HG, ETV1, PTP4A3, LOC553137, CACNA1C, GPR83, BCL2L14, FLJ33544, NFATC4, FOXF1, THRSP,
ZP4, KRT2, IL38, KRT9, BICC1, CTH, TCTN2, ATAD5, OR1I1, SACK1D, HCRT, GJA1, EPPIN, TSKU, AOPEP, RBMXL2, TANC1, TERT, MIR31HG, SLC7A11-AS1, KRTAP8-1, LOC283856, CHRNB3, KRT74, CLCA2,
BMP5, G6PC2, DEFB127, PRR22, CHIA, ELOVL6, LOC100130232, SYMPK, RASSF7, DDAH1, NAT8B, SYDE1, ALG11, SPDEF, MKI67, CBY2, EPHB1, LNP1, DICER1-AS1, KCTD11, SLC15A1, TEX19, SLC30A2, CYLC2, WDHD1,
CORO6, BNC2, TMEM119, ATG9B, PCSK9, TRIM42, LOXL1-AS1, PRICKLE2-AS3, TACC2, PNLDC1, EFEMP1, CECR9, CHST1, SLC7A3, PGLYRP2, GALNT5, LIMCH1, ADCY2, TGFB1I1, SLC2A11, INHA, ASB2, CFHR2, GRM6, OFCC1,
MYO15B, CLIC6, NFIB, TRIM61, ITIH4, MAB21L2, SLC9A6, CRYGS, EFR3B, LOC729870, PPP1R12B, ANKMY1, ZNF462, EML6, CLSPN, TOP1P2, LOC284561, ANKRD42, CFHR3, GLI3, MUC6, HOXA11-AS, LOC100133039, LHX3, FLJ25758,
COQ7, RGS8, CXCL9, MELTF, LOC149684, RAB35, ATP1A4, TPT1-AS1, LOC644794, LOC646626, NKAIN2, DUOXA1, B3GALT5-AS1, AIPL1, MYOCD, ACSM2A, BOLL, HES5, SLC38A12, GNG3, CPA2, SPATA31A7, ZFP42, GINS4, TTLL11,
SETMAR, ELF3, RTP1, CHRNA6, BMS1P1, PIGR, AGBL2, ANKRD26P3, MS4A3, TMEM171, XK, CDCA3, POFUT3, FAM209B, CHRNB4, CROCC, SERPINA12, CACNG7, BIN1, EPN2, PYGB, CFAP251, NPY5R, LINC02145, CTSE

Decreased expression (300):
OGFOD2, ZNF836, WNT6, LINC02875, PCSK4, CCR9, CACNG6, SEC24B-AS1, MUC3A, ADAMTS9, TRIM48, DKFZP434F142, TMEM272, CTPS2, ENDOV, E2F1, NLGN2, MYORG, LOC100131581, DPP6, MEX3D, TRIP11, B3GNT4, LINC00673, ZNF384,
ASTE1, LOC100507670, SNN, ESPNL, PKMYT1, STH, GYPB, CROCCP2, CMYA5, AP2A1, ZNF843, DEFA4, DAB1, OR52D1, LINC00312, SCRG1, KCNH7, C15orf62, ACVR2B, RBFOX1, NR4A1, MLLT10, ABI2, DENND2C, PRSS55,
OAZ2, CXCL12, LOC153910, SLC45A3, GABARAPL2, TMSB15A, TEX13B, COPG2IT1, MAPK10, LINC00662, SHANK2, PSG6, SMPD1, ZNF586, HBD, C14orf132, RUFY3, HTR2A, LOC646482, TDRKH, HES7, LOC100506497, NAT16, CD300LG, PDE7B,
LOC340340, RAB30, FXYD3, CYTH2, ZBTB26, KHDRBS3, ACOXL, CRMA, ZNF490, HABP2, VNN3P, LOC100131510, REG3A, OR8D1, EXD2, CRB2, GAGE6, BOC, PAK6, C21orf91-OT1, CCNB1, CALB2, CCDC177, LOC285638, TBC1D27P,
FGF4, COX6A2, LRRC61, TRPV1, PLCB4, OR51E1, H19, DOK5, HOXA6, OR5P2, SLC28A2, IFNA10, DLGAP2, PIGQ, SLC10A1, S100Z, LOC100049716, CDH15, CDC14B, NEIL3, CEP76, SEZ6L2, CCDC117, SEC22A, PGM2L1,
GUCY1A1, CYP2B6, RPH3A, LINC00165, SSX4, SLC9A5, QSOX2, SPTBN4, LINC03122, GAFA1, SLC37A4, BTRC, TMEM145, UQCRC2, CDPF1, FMO2, SLC4A1, OR2AK2, SEMA6A, KCNQ3, STARD9, ABCC4, ARID1B, CFLAR-AS1, TIMM29,
CCDC191, AKNA, RBPJL, MS4A15, PAX9, LCA5, SLC25A5-AS1, LOC100505685, ACSS2, SLC24A4, TTLL2, HBBP1, GPC3, SPATA2, ASTL, CRYGD, ZFP36L2, PABPC1L2B, DNASE1L3, OTUB2, LASP1NB, HOATZ, KCNJ3, MCC, LOC100129617,
LOC646870, TOE1, OCLM, CHST14, NDE1, AKR1B10, CNTLN, SHMT1, PXDN, MSS51, TSPAN32, HASPIN, SPON2, DLX2, BRICD5, IRX3, KIF5C, LINC00556, ZNF280A, EGFR, OTP, FOLH1, MESP2, CDH8, MOCS2,
OXCT1, MPRIP, CLCNKB, NODAL, MAP4K1, GINS2, MMADHC, FLJ45513, ECHDC2, PLG, FERMT1, CDK14, PSG1, KASH5, ZNF597, MICAL3, UBXN1, CWC15, BRD3, PRKG2, SLC3A1, DYRK3, STK32C, ANKRD20A5P, SYNPO,
SMCR8, MC1R, EFNB3, LOC284219, ELOVL2-AS1, GRIK5, CYTOR, CATSPER2, AUTS2, SP4, LOC149373, KAT6B, CAMSAP2, A1BG, SPIN3, TIRAP, MATN4, ZNF614, LRGUK, CYP8B1, GSTM4, KIAA0485, PHLDB2, LRATD1, GHRL,
FOXN3, HERC3, HAND1, RETREG3, PRKAG2-AS1, GPR137B, GID4, GABRR2, OK/SW-CL.36, KRT31, LOC339468, PARD6A, VN1R4, DPYSL5, UGT1A1, BMP10, RAB36, KCNK3, ZNF350, SMCR5, TEX14, METAP1D, CCNY, LOC100131043, LOC285147,
AASDH, TTN, SSX1, ALDH1L1-AS2, TBC1D2B, NEK8, NTRK3, SP6, NMNAT3, PDPK1, CDH6, ZNF347, CLCN6, PALS1, PSTK, PLPPR1, ART1, FATE1, FBXL7, CAPN5, ZFPM1, MPP3, ZNF664, TGFBR3, ASXL2

Study: GSE41300
Link: http://www.ncbi.nlm.nih.gov/geo/query/acc.cgi?acc=GSE41300
